LJP006 MDAMB231 3H-AT-7519-1.11
Homo sapiens, Enrichr library LINCS L1000 Chem Pert

Set type: genes differentially expressed after treatment with a drug or compound
Resource: https://clue.io/

Up-regulated or higher (48):
- ACAA1 (acetyl-CoA acyltransferase 1)
- ADH1B (alcohol dehydrogenase 1B (class I), beta polypeptide)
- AKR1C1 (aldo-keto reductase family 1 member C1)
- ANK3 (ankyrin 3)
- ARF3 (ARF GTPase 3)
- ASRGL1 (asparaginase and isoaspartyl peptidase 1)
- ATP6AP2 (ATPase H+ transporting accessory protein 2)
- BLNK (B cell linker)
- C7 (complement C7)
- CD48 (CD48 molecule)
- CDH1 (cadherin 1)
- CFH (complement factor H)
- CHEK2 (checkpoint kinase 2)
- COL3A1 (collagen type III alpha 1 chain)
- COL5A2 (collagen type V alpha 2 chain)
- CSF2RB (colony stimulating factor 2 receptor subunit beta)
- CYFIP1 (cytoplasmic FMR1 interacting protein 1)
- DCN (decorin)
- FABP4 (fatty acid binding protein 4)
- H1-2 (H1.2 linker histone, cluster member)
- HLA-DPB1 (major histocompatibility complex, class II, DP beta 1)
- HOXC10 (homeobox C10)
- HOXC6 (homeobox C6)
- HPSE (heparanase)
- IKZF1 (IKAROS family zinc finger 1)
- IL7R (interleukin 7 receptor)
- KDELR3 (KDEL endoplasmic reticulum protein retention receptor 3)
- LAMC1 (laminin subunit gamma 1)
- LIMA1 (LIM domain and actin binding 1)
- LTA4H (leukotriene A4 hydrolase)
- MAGEA3 (MAGE family member A3)
- MAGEA6 (MAGE family member A6)
- NBL1 (NBL1, DAN family BMP antagonist)
- NID2 (nidogen 2)
- PADI2 (peptidyl arginine deiminase 2)
- PAPSS1 (3'-phosphoadenosine 5'-phosphosulfate synthase 1)
- PDE1A (phosphodiesterase 1A)
- PECAM1 (platelet and endothelial cell adhesion molecule 1)
- PEG3 (paternally expressed 3)
- SCNN1A (sodium channel epithelial 1 subunit alpha)
- SELENOW (selenoprotein W)
- SEMA3C (semaphorin 3C)
- SLC35A3 (solute carrier family 35 member A3)
- TMBIM6 (transmembrane BAX inhibitor motif containing 6)
- TMEM47 (transmembrane protein 47)
- TSPAN13 (tetraspanin 13)
- TTC3 (tetratricopeptide repeat domain 3)
- VWA8 (von Willebrand factor A domain containing 8)

Down-regulated or lower (149):
ADM, ADO, ADRB2, AHR, APOLD1, ARHGEF3, ARL4C, ATF3, BAG5, BAMBI, BCL6, BEX4, BMP2, BMP4, BTG1, BTG2, CCN2, CCNE2, CCNF, CCNJ, CD24, CDC25A, CDC42EP4, CDCA4, CDK5R1,
CDKN1B, CDKN2AIP, CEBPB, CHD1, CHD7, CHIC2, CHST2, CITED2, CXCR4, DDIT4, DDX28, DKK1, DNAJB1, DNAJB9, DUSP1, DUSP10, DUSP4, DUSP5, DUSP6, DYRK2, EIF5, ETS2, F3, FASTKD5, FEM1B,
FEM1C, FOSL1, FOXJ3, FZD7, GADD45A, GADD45B, GDF15, GEM, GSPT2, HBEGF, HES1, HMGA2, HMGCS1, ID1, IER2, IER3, IER5, IGFBP6, INSIG1, IRS2, JADE2, JUN, JUNB, JUND, KDM5B,
KHDC4, KLF10, KLF4, KLF6, KRT15, MAD2L1BP, MAFB, MAFF, MAT2A, MCL1, MED17, MIR22HG, MSL2, MYC, NET1, NFIL3, NFKBIA, NKX3-1, NR4A2, NRIP1, PELO, PFKFB3, PHLDA1, PLAGL2, PLK2,
POLR1C, PPM1D, PPP1R15A, PRDM2, PTHLH, RBM15, RHOB, RLF, RPP38, RRAS2, RYBP, SCAF8, SERTAD2, SERTAD3, SESN1, SGK1, SIK1, SIRT3, SLC20A1, SLC30A1, SLC5A3, SMAD3, SMAD7, SNAI2, SNRK,
SOX9, SPATA2, SPP1, SPRY2, STX3, SYBU, TBP, TFF3, TGIF1, TIPARP, TM4SF1, TOB2, TSC22D2, VEGFA, WEE1, YES1, YRDC, YTHDF1, ZCCHC2, ZFAND5, ZFP36L1, ZFP36L2, ZMIZ1, ZNF217
